# Sodium Arsenite-30 mg/kg in Saline-Rat-Liver-0.25d

Organism: Rattus norvegicus
Source: Enrichr library DrugMatrix
Set type: genes differentially expressed in rat or human cells and tissues after a compound
Resource: https://ntp.niehs.nih.gov/drugmatrix/

Up-regulated or higher (289):
Rab17, Sdf4, Pfdn1, Ppp2ca, C5l1, Hadhb, Atp5f1a, Cops9, Rab5if, Immt, Slc3a2, Atp5f1c, Nlgn2, Upb1, F5, Rps8, Orm1, Pah, Ywhah, Prodh1, Comt, Vdac2, Alb, Ppcs, Ccdc47,
Cisd1, Psme4, Uqcrh, LOC679725, Rps15, Snx3, Psmb7, C1s, Pgam1, Hspa8, Pck1, Smim14, Adora3, Pfkfb1, Smad5, Sult1a1, Sqor, Dstn, Serpina11, Ndfip1, Gc, Cox5a, Retreg1, Rps3a, Acat1,
C1qa, Etfb, Ccl22, Ybx1, Raly, Nptxr, Tspan31, Prdx1, Rpl29, Glod5, Zfp189, Fth1, Serpind1, Pnpla2, Lcat, Hsd17b6, Sdhb, Mrps18b, Cmbl, Gstm1, Gsta3, Hp, Tfrc, Creg1, Pecr, Enc1,
Sigmar1, As3mt, Tgoln2, Tat, Stard10, Psmb3, Tprg1l, Os9, Tacr1, Acta2, Psma2, Cstb, Psmc1, Pet100, Gckr, Cyp8b1, Usp5, Uox, Reep6, Sdhd, Akr7a3, Nubp1, Pts, Ndufv2, Rps6,
Tm4sf4, Cyp3a23-3a1, Vdac3, Chchd3, Glrx3, Ran, Ahcy, Psmc4, Cyp1a2, Btg2, Pbld1, Tmem150a, A2m, Rbm39, Ephx1, Mgst1, Mif, C4bpb, Hnrnpk, Rpl6, Rpl35a, Ldhal1, Cltc, Tmem41a, Rpsa,
Atp1b1, Zc3h15-ps3, Akr1a1, Phb2, Sumo3, Slc48a1, Chst10, Fmo3, Psmd6, Mrps5, Gsta2, Hspb8, Atp5mf, Ugdh, Pold4, Mag, Insig2, Gabarap, Sult2a1, Atp5mc3, Aox1, Popdc2, Aadat, Rpl10, Nudt4,
Afg3l2, Cbs, Kmt2b, Agpat2, Psmb10, Fetub, Ssr2, Ube2g2, Ppp1r3c, Serping1, Cmpk1, Ppa1, Pfdn5, Rpl23, Pgk1, Pnrc1, Dapk1, Ibsp, Herpud1, Cyp7a1, Mfsd2a, Kti12, Decr1, Selenop, Itih3,
Adh1c, Sert1, Perp, Nme2, Gsr, Rps11, Tsc22d1, Lamtor2, Icam1, P4hb, Pcbp1, Akr1d1, Cth, Stat3, Rps20, Puf60, Phlda3, Tpt1, Ifrd1, Selenbp1, Serpina3n, Rbis, Slc22a1, Aldh6a1, Alas1,
Map2k5, Clta, Hspe1, Rbbp7, Slc25a3, Rida, Psmd12, Eif5, Vps51, Tmed2, Vmp1, Apoa5, C1qbp, Tars1, Akr1c14, Clpx, Tubb4b, Rexo2, Fabp1, LOC302085, Taldo1, Ctsl, Slc38a2, Gfm1, Itih4,
Ptgr1, LOC120101643, Psmb4, Psmd13, Nr1h3, Tmem14c, Dazap1, Apoa1, Fam162a, Apoe, Minpp1, Psmd3, Mat1a, LOC120102456, Farsb, Rps5, Kgd4, Gys2, Fkbp1a, Degs1, Gdi2, Eef1b2, Mrps35, Pkdcc, Uqcrc2,
Rdh16, Pabir1, Ugt2b15, Pacc1, Rpl12, Atp5mc1, Chpt1, Akap4, Gjb1, Fgb, Hsd17b12, Avpr1a, Pxmp2, Ninj1, UGT1A6, Hadh, Nqo1, Capn15, Rpl32, Hmgcr, Ldha, Hmga2, Rps17, Cp, Gch1,
Agt, Glul, Fmo5, Rack1, Zfp354a, Hspa5, Hmox1, Chka, Acsl4, Dgat2, Snw1, Cpt1a, Slc20a1

Down-regulated or lower (311):
Aif1, Slc22a18, Stac3, Swi5, Bckdhb, Acaa1b, Pnp, Cxcl12, Rnf128, Slc2a5, Slc27a2, Ndufs2, Psma4, Dnase1l3, Cdc50a, Nherf1, Nfib, Sdf2l1, Kank1, Ndufa5, RT1-Da, Cyp3a18, Rpl39, Ndufb11, Dio1,
Abcb11, Nit1, Tle5, Osbpl9, Csad, Rnase4, Fads1, Acly, Hmgcs1, Pemt, Idi1, Dynll1, Rab11a, Pip4p1, Lamp2, Abcc2, G0s2, Glyatl2, Slc10a1, Ethe1, Papss2, Gclm, Lias, Uxt, Serpina10,
Gucy1b2, Stbd1, Paxx, Maob, Rbm25l1, Serp1, Med25, Fcgrt, Rbm8a, Spcs3, Acadl, Sds, Spp2, Cdo1, Hsd17b2, Dhrs3, Stap2, Abcb6, Hpn, Yipf1, St3gal6, Bsg, Cyp2a2, Fbxw5, Mrps7,
Hprt1, Txnip, Cpn1, Reln, Serpina3c, Tsku, Adipor2, Aldh3a2, Fh, F10, Tmem218, Atp5mc2, Fmo1, Enpp2, Cmc1, Jade1, Erlin1, Ypel3, Aifm1, Tbca, Rnls, RGD1565157, Dnajc15, Fkbp11, Tmem176a,
Mpst, Pdia4, Fbp1, G6pc1, Alas2, Baz1b, Vtn, Ak3, Pdia3, Urod, Gnmt, Mrpl28, Tmem50a, Copz1, Thnsl2, Tmed9, Snrpel1, Rnaset2, Bri3, Slc37a4, Manba, Psmc2, Naxd, Rbp1, Unc50,
Xpo7, Ankrd46, Babam2, Inmt, Rarres2, Hrg, Apoc1, Gmppa, Msmo1, Larp4b, Cdc42, Urah, Cela1, Prdx4, Ccl6, Grpel1, Cd302, Nrep, Haao, Yrdc, Mgmt, Nipsnap1, Hmgn1, Mrpl15, Cideb,
Zfp36l1, Cyp51, Slc22a7, Snrnp25, Atp5pb, Dhtkd1, Nedd8, Grhpr, RGD1564906, Lrp1, Ddc, Pitpnb, Cyp2c11, Rcbtb2, Tmem205, Prodh2, Hsd3b7, Polr2i, Ugp2, Fasn, C13h1orf115, Tmem256, Ncl-ps1, Cyb5a, Cyp4f6,
Slc2a2, Xylb, Tst, Mgat4b, Ctdsp1, S100a16, Acp2, Adh4, Echs1, Enpep, Vps25, Psmg1, Mrpl16, Egfr, Usp18, Slco2b1, Stat2, Fabp7, Adtrp, Dhrs1, Nsdhl, Yipf5, Slc66a2, Cyp2f4, CES5,
Tcp1, Nnt, Ndufb8, Bnip3l, Mdh2, Gamt, Crem, Alad, Arl1, Tcea3, Psme1, Cbr4, Rnf10, Ammecr1l, Nedd4, Atp5po, Stt3b, Nr1h4, Acox2, Eif2s1, Desi2, Bola1, Nfe2l2, Ostf1, Cpb2,
Ces1c, Plg, Naxe, C9, Mvd, Kat2b, C18h18orf32, Pdia5, Otc, LOC100125365, Timm8a1, Ctsf, Gnpnat1, Tmpo, Mtarc2, Cyp2c6, Cyp2c22, Use1, Sparc, Bkgd, Csde1, Cib1, Khk, Polr2g, Gbe1,
Calm2, Selenof, Nme3, Cox14, Rps19, Apoa2, Tmed10, Ccs, Usp3, Fbxo9, Abcc6, Kynu, Cyp2e1, Acaa2, Hacl1, Hnrnpm, Hao2, Acss2, Acad8, Dab2ip, Btbd2, Sec11a, Ca3, Sub1, Myd88,
Igfbp3, Isca2, Klf9, Dpys, Srd5a1, Id3, Mpc1, Fam98a, Nr0b2, Apcs, Pigr, Prkd3, Dpyd, Gtf2b, Washc3, Sdc2, Cfi, Ca5a, Xirp1, HSD3B, Nit2, Tmem53, Aspg, Tmed7, Cib2,
Acsl1, SULT1C1, Sult1e1, Acads, Sparcl1, Retsat, Tmem223, Ndufa3, Prph, Tspan12, Plpp3
